Organism: Mus musculus
Source: Enrichr library RNA-Seq Disease Gene and Drug Signatures from GEO
Set type: genes differentially expressed between conditions of a GEO RNA-seq study
Resource: http://www.ncbi.nlm.nih.gov/geo/

Up-regulated or higher (499):
Aldh9a1, Megf6, Pgam1, Msi1, Got2, Erp29, Ctdsp2, Erdr1x, Rps5, Cope, Ero1a, Pdlim1, Usp19, Atf4, Nrbp2, Flnc, Nid1, Polr2a, Kdelr1, Aco2, Rpl34, Rps14, Podxl, Fbn2, Gas1,
Eif4a2, Piezo1, Tspan14, Rpl10-ps3, Kbtbd11, Mfge8, Kdm5b, Slc3a2, Stab1, Actc1, Bag6, Cd63, Gabarap, Rpl28, Usp11, Sf3b2, Rplp0, Llgl1, Pafah1b3, P4ha2, Glul, Pim1, Fgfr1, Rps20, Ctsz,
Hspg2, Aplp1, Ccnd3, Vegfa, Rpl23, Igfbp4, Khsrp, Laptm4a, Cdh3, Plagl1, Myh9, Snrpa, Itga3, Cotl1, Igfbp3, Atf5, Anxa5, Slc2a1, Srrm2, Zmiz1, Mdc1, Rpl18, Tmem59, Ogt, Dlk1,
Ddost, Mapk8ip3, Colgalt1, Plekha2, Eid1, Gars1, Rpl18a, Slc25a1, Tmbim6, Phf10, Tmsb10, Arrdc3, Gapdh, Ptk7, Mtch1, Lamp1, Ptprs, Brd2, Ece1, Itm2b, Ganab, Pycr1, Gm29216, App, Rpl17,
Rpl3, Ptprf, Ewsr1, Lonp1, Igf2bp2, Anxa2, Vat1, Ctsa, Aldh18a1, Vapa, Eif4ebp1, Dlc1, Rps9, Rpl32, Soat1, Ppib, Plcg1, Gm9843, Vdac1, Pfkp, Myl12a, Acly, Prrc2b, Ddx17, Notch3,
Rps3, Nop53, Tagln2, Pcdhgc3, Kdm3a, Maz, Gys1, Hnrnpul1, Akr1a1, Col1a1, Ncapd2, Slc1a5, Rpl29, Rps8, Erbb2, Selenow, Rpl27a, Esyt1, Vldlr, Gnb1, Cdkn1c, Tbl2, Rps18, Msx1, Rps16-ps2,
Gdi1, Plppr3, Itgb5, Ptbp1, Pkm, Rps26, Mms19, Egln1, Plod2, H3f3b, Stk25, Rpl36, Cars1, Hjurp, Agrn, Fscn1, Srebf2, Nrp2, Pebp1, Farp1, Ldhb, Cavin1, Cox7a2l, Srsf5, Grina,
P4ha1, Ankrd11, Bnip3, Eno1, Eif3d, Rps27, Impdh2, Nid2, Sparc, Zfp516, Atp5mc2, Cpsf1, Rpl7a, Srrm1, Gpi1, Gpx3, H1f0, Rps15, Rpl28-ps1, Sympk, Cd81, Tuba1b, Pmp22, Rps16, Aplp2,
Grb10, Atp1a1, Slc16a1, Pabpc4, Ddx39b, 9530068E07Rik, Gm15427, Nectin2, Pgm2, Rcor2, Cyb5r3, Ppp2r1a, Rplp2, Grn, Txnip, Eef1b2, Tubb5, Uba1, Aldh2, Plxnd1, Rps28, Pdk1, Tcf25, Sun1, Rpl9,
Fzd7, Pabpc1, Gm7336, Dtx3, Rpl8, Lamc1, Slc1a4, AC152063, Tle5, Glipr2, Stc2, Clic4, Mid1, Bnip3l, Ajuba, Mrc2, Pgk1, Rps13, Tpm2, Rpl23a, Col26a1, Pfkl, Qdpr, Pxdn, Tpi1,
Rpsa, Zfp395, Greb1, Peg3, Tkt, Tbrg1, Maged1, Mxi1, Ca14, Zyx, Bsg, Igsf3, Tpp1, Qars1, Cntfr, Nfatc4, Asns, Eef2, Khnyn, Slc2a3, Rpl15, Pfkfb3, Sars1, Isyna1, Gm12918,
Igf2r, Actn4, Fkbp9, Prkcsh, Col4a1, Mdk, Krt8, Ets2, Pold1, Higd1a, Fat1, Myh7, Gaa, Npc2, Cdkn1b, Tmem132c, Bcam, Actn1, Ergic3, Tmed10, Rps2, Flna, Cxxc5, Dazap2, Tnrc18,
Mpnd, Clic1, Fau, Eef1g, Mkrn1, Kdm6b, Igf2, Rsrp1, Uba52, Ak4, Nynrin, Igfbp5, Nisch, Rack1, Plp2, Mpzl1, Csnk1e, Fam162a, Gpc3, Sfrp2, Sulf2, Col2a1, Gpt2, Hsp90ab1, Arid1a,
Idh2, Slc16a3, Amotl2, Apoe, Sox12, Fn1, Setd5, Gnai2, Krt19, Gm10175, Krt18, Fbln1, Gja1, Mycn, Grcc10, Arpc1a, Psap, Gtf2i, Col18a1, Gm12671, Asph, Prrc2a, Ftl1, Ccnl2, Vim,
Capns1, Gm7536, Plxnb2, Fzd2, Slc44a2, Nfe2l1, Aldoa, Rps6-ps4, Mest, Clstn1, Hk2, Rps15a, Ctsb, Loxl2, Igdcc3, Rpn2, Rpl13a, Eif3k, Lbh, Calr, Wls, Alkbh5, Kdelr2, Bcat1, Vars1,
Ddah2, Espn, Megf8, Rps10, Nup188, Ddr1, Lama5, Lamb1, Ctsl, Atxn2l, Rps11, Glg1, Sesn2, Ndrg1, Gm10359, Dock6, Tle3, Pck2, Tubb2b, Rpl13, Usp22, Ddb1, P4hb, Cox4i1, Slc7a5,
Rere, Ddit4, Ckb, Eif3f, Egln3, Mt1, Odc1, H2ax, Dusp6, Uba52rt, Rbpms, Scpep1, Rpl10a, Fam193b, Bhlhe40, Gm10275, Marcks, Col1a2, Lars2, St3gal1, Mt2, Dync1h1, Fstl1, Dag1, Rpl19,
Crabp1, Igf1r, Chd4, Serpinh1, Ltbp4, Rpl14, Myrf, Igfbp2, Col4a2, Bcor, Phgdh, Leng8, Nlgn2, Actg1, Flnb, Psrc1, Arhgef25, Pltp, Snd1, Ptov1, Eif3h, Galk1, Actb, Gnb2, Mif,
Laptm4b, Txndc5, Eif4b, Plcb3, Rpl39, Mta1, Triobp, Ncaph2, Ap2a2, Map2k1, Tuba1a, Foxp4, Ctsd, Rcn3, Psat1, Rps19, Rpl38, Scarf2, H2-K1, Noc2l, Mthfd2, Cdk4, Ccni, Rpl15-ps3, Col3a1,
Ldha, Rpl22, Cnn2, Gnas, Slc7a1, Shmt2, Prelid1, Peg10, Ruvbl2, Ptms, Wiz, Scd2, Zfp36l1, Ctc1, Rpl35a, Cds2, Fads1, Sox11, Col5a1, Tecr, Scube3, Lrp1, Cul7, Myadm

Down-regulated or lower (496):
Rrm2 Ftsj3 Set Kif20a Caprin1 Tnpo3 Nap1l4 Apex1 Psmc3 Msn Psma5 Plrg1 Psmd2 Psmb3 Myl6 Fkbp3 Txnl1 Rbbp7 Slc25a5 Psmd1 Anp32e Copb2 Gm28661 Ywhae Api5
Mob1a Rsl1d1 Mad2l1 Btf3 Serp1 Nras Hnrnpab Srsf10 Nsfl1c Thrap3 Ybx1 Tfdp1 Ccnb1 Ranbp1 Eif4a-ps4 Golm1 Zfp664 Slc4a1 Morf4l1 Calm2 Sdcbp Ppih Cct5 Dek Slc25a4
Supt16 Prpf38a Tpm3 Actr3 Adk Hnrnpc Calu Gspt1 Ran Crk Tfrc Farsb Cdc16 Zmat2 Pdap1 Ptma Mlec Vamp3 Hmgb2 Cd24a Mcm5 Eif4g2 Ppia Cand1 Snrpa1
H2az1 Tomm70a Cyb5b mt-Co2 Cbx1 Dnajb6 Ddx1 Psmd7 Ppp2r1b Strap Atp6-ps Psmd14 Cops4 Psma2 Ivns1abp Cbx3 Eif5 Hdlbp Sfpq Ca2 Nol11 Polr2m Eif4e H3f3a Mtch2
Mdh1 mt-Co1 Coxfa4 Arl6ip1 Cse1l Hnrnpf Psmb1 Hbb-bh1 Psmb7 Nono Ppp1cb Dld Ak6 Snu13 Srsf1 Vdac3 Ahsa1 Nme1 Psmb6 Sf3b3 Dkc1 Cfdp1 Mat2a Srsf11 Metap2
Ppat Fth1 Rpl41 Cdc123 Kpna3 Dhx9 Umps Rpl21 Serbp1 Hmgn1 Cct8 Sumo2 Psmc1 Dhfr Smarca5 Anp32a Ptp4a2 Mrpl12 Rbm3 Idi1 Psma3 Denr Rps27l Eif1ax Eif1a Rps12
Thap12 Csde1 Fkbp4 Acp1 Skp1 Otud6b Psma4 Matr3 Gm15387 Ddx6 Snrpb2 Hnrnpm Psma6 Psme3 Pdia6 Nip7 Mapre1 Naca Uba2 Mtap Erhrt-ps Hint1 Tra2a Ncbp2 Abce1
Pa2g4 Ssr3 Gmps Akr1b1 Cfl1 Eif4h Dstn Prdx1 Eif2s1 Gm10123 Gm6863 Glrx3 Srsf6 Nedd8 Kpnb1 Orc6 Sfr1 Bzw1 Ppid Syncrip Rps17 G3bp2 Hsp90aa1 Eif4g1 Eef1d
Ddx5 Pwp1 Hnrnpdl Fabp5 Celf1 Selenot Gm10053 Tcp1 Nap1l1 Ssrp1 Crabp2 Rbbp4 Stip1 Ube2d3 Eloc Tspan6 Nedd4 Hdac2 Naa50 Phf5a Mrpl20 Ccna2 Snx5 Bud31 Capza2
Hmga1 Prdx3 Srsf7 Snrpd3 Etf1 Tpm4 Immt Dhx15 Dut Wdr43 mt-Co3 Nifk Usp14 Vcp Oaz1 Tcea1 Eif3b Cct2 Rcbtb2 Hmgb1 U2af1 Uqcrc2 Ncbp1 Cox7b Nudc
Timm23 Wtap Hnrnpu Tardbp Srsf3 Gm5641 Smarce1 Top1 Pafah1b2 mt-Nd2 Eif2s3x Hnrnpa2b1 Cox7a2 Lsm3 Rps6 Rars1 Pclaf Rdx Dnaja1 Rpl36al Cdv3 Cacybp Timm8a1 Hspd1 Hnrnpk
Azin1 Eif4a1 Eif3c Rcc1 Dnajc9 Nme2 Prmt1 Ssb Zc3h15 Hbb-y Atp5f1a Atp5mf Cnbp Eif3m Pno1 Trim59 Blmh Nop56 Hspa8 Actl6a Gnl3 Pcna GM20390 Morf4l2 Rps3a1
Atp5pb mt-Cytb Nsd2 Gm10052 Cdc42 Gm15500 Ykt6 Rps12-ps3 Smu1 Fh1 Sugt1 Ctnna1 Rfwd3 Cbx5 Hba-a1 Nolc1 Tra2b Eif2s2 Gdi2 Bclaf1 Magoh Itpa Rbmxl1 Cycs Ppp1r14b
Hsph1 Marcksl1 Tmpo Pomp Hnrnph1 Erh mt-Nd6 Pbdc1 Cpsf2 Zwint Hsp90b1 Prpf19 Snrpe Rps24 Psmd6 mt-Nd3 Rps25 Nop58 Hnrnpa3 Knop1 Nopchap1 Rpl7 Rpl7l1 Ddx3x Cops5
Ywhab Tyms Phb1 Prdx2 Nudcd2 Txnrd1 Amd1 Hmgb3 Tma7 Ipo7 Rbm8a Cct3 Cops2 Tars1 Nucks1 Ube2l3 Ptges3 Arcn1 Tmem183a Hmgn2 ADSS Cdc34 Atp5mc3 Gm9531 Snw1
Ppa1 Rps7 Gm13237 Hif1a St13 Tsr1 Cct7 Alyref Rpl30 Actr2 Lyar Papola Nasp Slbp Sumo1 Pcnp mt-Nd4l Tmsb4x Psmc5 Mcm6 Dnaja2 Rrm1 Cul1 Eif3l Mcm4
Capza1 Nucleolin Tmem167 Chordc1 Psmd12 Atp5mc1 Rps27a Nsun2 Ctnnb1 Paics Psip1 Chchd2 Ywhaz Dnajc7 Cdk1 Ebna1bp2 Zfp207 Hspe1 Cald1 Rtraf Pdia3 Ptcd3 Jpt2 Snrpd1 Tnpo1
Sarnp Rplp1 mt-Nd5 Ddx21 Utp6 Kpna2 Nhp2 Snx6 mt-Nd4 Dars1 Timcc Gpx1 Ddx18 Hspa4 Myef2 Rpl6 Tceal9 Sh3bgrl Rwdd1 Psma1 Rps4x Ipo5 Ube2n Ilf2 Abracl
Eef1a1 Tex10 mt-Atp6 Psma7 Ndufs1 Ppp1cc Cmah Ppp2ca Psmd13 Cops3 mt-Nd1 Sdhd Sf3a3 Hba-a2 Calm1 Snrpb Sec13 Mrfap1 Casp3 Calm3 Ppm1g Fubp1 Pdha1 Npm1 Bub1b
Cct4 Hat1 Hba-x Sem1 Tceal8 Dctpp1 Eif5a Mapk6 Elp2 Srsf2 Dnajc8 Hnrnpa1 Sub1 Gnai3 Hspa5 Psmc6 Psmc2 Rpl4 Eif3e Ywhaq

Gene set: FBXL10 Female - Whole embryo Ablation GSE76552
Study: GSE76552
